# BNC1 KD MOUSE GSE4029 CREEDSID GENE 97 DOWN

Organism: Mus musculus (genes given as human orthologs)
Source: ChEA3 benchmark signatures
Content: genes that go down after a single transcription factor is knocked out, knocked down or overexpressed (GEO study)

Genes (222):
ACAT1, AFAP1L2, AHSA1, ALDH9A1, ALKBH5, AMPD3, ARL1, ARPC3, ASF1A, ATF4, ATP5PO, ATRX, AVEN, BAIAP2L1, BIRC5, BMS1, BNC1, BPGM, BTG4, BUD31, CASP8AP2, CCT2, CCT5, CDCA8, CDH2,
CDK20, CENPQ, CENPS, CFL1, CLCC1, CLK1, CMAS, CNIH1, CNPY4, CNTD1, COPS4, COX6A1, CPSF4L, CRBN, CTBP2, CTNNBL1, DAZAP2, DEGS1, DNAJC7, DPH6, DPPA3, ECT2, EED, EEF1D, EHBP1,
EIF2S2, EIF3F, EIF3G, EIF4E3, ESRP1, ETFA, EVI5, EZH2, FBXO5, FBXO8, FCF1, FDFT1, FIP1L1, FMNL3, GKAP1, GNL2, GPR180, GSTA4, GTSF1, H1-8, H2BC4, HAUS3, HAX1, HIVEP1, HMCES,
HSP90B1, HSPA8, HSPH1, IARS1, IGF2BP2, INTS9, KAT14, KBTBD7, KCMF1, KLHL9, KRR1, LDHB, LHX8, LMO1, MAD2L1, MAP3K6, MATR3, MCUB, MELK, METTL3, METTL9, MFSD2A, MRPL39, MRPL9, MRPS22,
MRPS33, MS4A1, MTMR14, NAALAD2, NCAPG, NDC80, NELFA, NFKBIZ, NINJ2, NKIRAS1, NLRP14, NLRP5, NOL10, NUP35, OFD1, OOEP, OOSP2, PABPN1, PABPN1L, PACRGL, PADI6, PAK1IP1, PAM16, PDCD2L, PFDN1,
PIK3R4, PKD2L2, PLAT, PLRG1, POFUT2, POLR2K, POLRMT, PPIA, PPIB, PRC1, PRKD1, PRPSAP1, PRR14, PSMB6, PSMC3, RAN, RDX, RHPN2, ROMO1, RPA1, RPL10A, RPL21, RPL23, RPL23A, RPL26,
RPL28, RPL35, RPL36AL, RPL38, RPL39L, RPL4, RPL6, RPS11, RPS13, RPS17, RPS21, RPS5, RPS8, RRM2B, SEC61G, SEM1, SF3B1, SFR1, SGF29, SH3BP2, SLC39A10, SMC4, SMUG1, SNAP47, SNX17,
SRGN, SSB, STX5, STYK1, SUMO2, SURF4, SYCE2, TACC3, TAF1A, TBX4, TENT5C, TEX26, TEX30, TFAP2E, TGDS, THAP11, TIAM1, TIPARP, TJP1, TLE6, TMA7, TMSB10, TOR1A, TPI1, TPRA1,
TRIM71, TRIM75, TUBA1B, TUBA1C, TUBA4A, TUBB2A, TUBB2B, UBC, UBE2D3, UCHL1, UMODL1, UQCRC2, USP39, USP7, UTP4, VIL1, VMA22, VTI1B, YBX3, YWHAE, ZC3H6, ZUP1
